Up-regulated Genes In HD Vs Control iPSCs After 45 D Of Differentiation E-MTAB-5964
Mus musculus, Enrichr library HDSigDB Mouse 2021

Study: E-MTAB-5964
Set type: gene signatures collected for Huntington's disease research
Resource: https://www.hdinhd.org/

Genes (16):
Agrp, Bptf, Cd79b, Ciart, Cops6, Etv3, Lax1, Opn1sw, Rbm4, Rbm4b, Rpl10l, Snord32a, Tktl1, Trpc2, Uhrf1, Xkr6
